Organism: Homo sapiens
Source: Harmonizome dataset LINCS L1000 CMAP Chemical Perturbation Consensus Signatures
Set type: small molecule perturbation
Association: gene-small molecule associations by differential expression of gene following small molecule perturbation
Measurement: gene expression by L1000 assay

Increased expression (202):
GCFC2, MTF2, NKAPD1, IFT38, ZNF12, CUL5, LZTFL1, XYLB, TMEM100, CD9, LBR, OSGIN2, DYNC2I1, RPIA, SETD6, PAXIP1, RARB, CLDN4, SLC25A12, SLC19A1, XPA, KRR1, PAXBP1, REPS1, ATF7,
PTPN3, CD1D, PLN, MICAL2, BTBD1, RWDD3, CD1C, TBC1D8B, TACC2, SULF1, GTPBP8, UTP14A, ARHGEF10, ETS2, EPS8L1, CEACAM5, PRMT3, SNRPD1, CCZ1B, MXRA7, DCAF13, BBOF1, MTPAP, ACTR5, POGLUT2,
PRPF40A, DKK1, ORC2, MUC4, HEMK2, CPVL, SIX1, SH2D1A, NBN, NOC3L, PIBF1, EDNRA, U2SURP, LRP5L, BCL7A, ABCC9, ZNHIT6, RALGAPB, CCDC170, CCR8, CADM1, ZNF711, ALPI, NTM, UQCC1,
HYDIN, TSEN2, HSPA14, ZBTB20, BCL2L1, GSS, CPPED1, SEC31B, SAMD4A, SSX3, HEATR3, TM9SF4, ZNF37BP, BOLA1, SLC25A15, ARL5A, PUS1, WDR73, CEP290, ZNF148, KLHL23, FOXC1, CEP83, COX11, WDR43,
HAT1, ZNF91, VANGL1, PTPRM, CUTC, YAF2, POLR1F, RASA2, SYTL2, ABCB7, RBM28, REL, PTCD3, ANKRD26, FMO3, THUMPD2, MPZL2, MX2, LSM5, TRAT1, DYNC2LI1, RPGRIP1L, LDLRAD4, OXLD1, SNORA21,
NUBPL, GPR171, SRPK2, UNKL, IGF2BP3, PDSS1, NLRP1, SKI, COQ7, H1-0, CD3G, BRIX1, HMBS, RBMS2, KYAT1, SHLD2, ESF1, DDX47, CSTA, H2AJ, USP16, SAP30, PAK1IP1, ABHD2, CREB5,
MRPS33, DNAAF5, HEY1, TBX6, CGA, RAMP1, MYLK3, TFCP2, IFNAR2, IL2RA, ZNF43, CHST2, HTR2B, PDE10A, HOPX, PMS1, POFUT1, ARIH2, TGIF2, PPP4R2, GNL3, SPIN2A, MCMBP, UPK1B, ADGRE2,
NPAS2, HOXB5, MKRN3, KPNA3, TRPC1, SETMAR, HOXA10, CD28, PDK3, NIPSNAP2, LYRM4, NTHL1, MNAT1, UCKL1, ASAP2, LRP6, NUBP2, CPS1, ASB13, NFE2L3, CDC14B, POLR3K, CHMP2B, CCDC85C, SLC25A30,
POMZP3, PRMT7

Decreased expression (238):
MSRA, LGMN, BAHD1, SCAMP2, SERPINB10, USP2, GLI3, HAX1, GLS2, SLC13A3, SSR2, SRP14, RFPL1S, HAO2, CHAC1, TBCB, CXCL12, KDM4A, ZER1, OS9, SOX3, RALYL, HSD17B4, SLC22A8, OLFML3,
RUNX1T1, STOM, RAP1A, SOX10, PTH1R, TMEM53, STAT3, TADA2A, HECW1, MICU1, MYO9A, IGF2R, IK, SLC25A28, TRAPPC6A, PAK6, GFRA4, STXBP5L, WBP2, PGLYRP1, ATP6V0E1, CADPS, KIAA0513, HSP90AB1, CRP,
ASS1, CDKN1C, NAGK, SLC22A6, VPS39, ASCC3, MAML1, LALBA, KIF21B, IL6R, P3H2, ACRV1, PRG4, ANKRD55, INHBE, SLC35E2B, LMAN2, SPG21, RTL8A, CASR, PCBP1, ADCYAP1, DPYS, NAT8B, G6PC1,
EIF4EBP2, CUBN, RALB, SDC3, RAB17, YTHDC1, SLAMF7, CMA1, MEF2D, KDM2A, SERF2, ABCA8, KCNK3, MYL7, STUM, ENPP2, ANKRD13C-DT, FMO1, DNAJC1, PPIP5K1, SLC7A8, TYRO3, NEFH, TECR, ADCY10,
TBC1D13, CAPNS1, EPX, DDX25, INSM1, C14orf132, CRISP2, AFM, HSPB3, CSDC2, TCP11, CYP17A1, TSBP1, CPEB1, SEC31A, SLC6A16, TRIM26, CDK14, JAK1, USP29, ZNF671, UMOD, ANGPTL3, DKKL1, OAZ1,
WLS, SCARB1, SLC3A2, YBX1, FHOD3, MUC6, APH1B, LILRB5, CSNK1G1, COX4I1, UBAP2L, ATP8B3, CEBPD, EIF3K, KHK, CHMP2A, PRDM1, PAQR5, FKRP, FBXW11, DAZL, NCSTN, SUN2, EPRS1, XKR8,
SCPEP1, AQP2, GLYAT, CAV1, IQGAP1, TGM3, NAPA, VTCN1, AKR1A1, FEZF2, TBC1D29P, ESYT1, EFCAB14, NES, ECH1, VKORC1, UBA1, FKBP2, NOCT, FTH1, PARK7, PSAT1, RHOA, SCAMP3, HECTD3,
CETP, ATP1A1, MYO1C, PENK, ACO2, ORC1, SLC5A12, MYBPH, FAM53C, ZDHHC7, ETFB, CRHBP, PHF24, KIF3C, HSPA2, PABPC3, MTUS2, ETNK2, GIPR, RER1, LAPTM4A, SMCP, TNNI3, PRSS50, SERINC1,
PBLD, ADAR, SF3A1, APP, SLC16A7, MARS1, AFTPH, EHD4, DGCR11, MRTFA, ARF1, OR12D3, SLC22A11, AKAP3, ACAA2, GREM2, TDP2, NRG1, XPNPEP2, P4HB, C6orf62, PRKACA, KLK5, ICMT, SEC16A,
ONECUT1, DYSF, TMEM109, RAD51, CRYBB1, HSPA1A, CTDSP2, ANKS1B, ENO1, SLC1A5, MATK, RECQL5, SIRT2

Gene list: BRD-K66327237
